Gene list: Tex15 Executor Miwi2-Directed Transposon GSE150350 2
Species: Mus musculus
Database: Enrichr library RNAseq Automatic GEO Signatures Mouse
Study: GSE150350
Set type: genes differentially expressed between conditions of a GEO RNA-seq study

Up-regulated or higher (250):
Sptbn4, Dbnl, Zfpm1, Gm12895, Ubqln2, Lrch4, Scube2, Nfx1, GM9864, Nosip, Gnaz, Muc5ac, Synm, Dcaf5, Ap2a1, Tnxb, Inpp4b, Gas7, Gm10693, Wdr31, Mrc1, Lsamp, Map2, Dnah7c, Tmem184a,
Smad5, Gng10, Myo18a, Hspb1, Sars2, Gm8113, Khdrbs3, Stox2, Pcyt1a, Tnrc18, Ubald2, Ywhah, Coasy, Zfp125, Lgi2, Fermt2, Eif2ak3, Gm5641, Sel1l3, Gm14226, Plxnb2, Mylip, Poc5, Ifngr1, Rsph3b,
Trim5, Gm9794, Gm10222, Zbtb2, Nckap1l, Dlg5, Arid5b, Rap2a, Caps2, Rnf144a, Trim35, Necap2, Otud7a, Ctnna1, Polr1a, Antxr2, Extl3, Noct, Gm8116, Usp25, Abhd2, H2ac6, Ccdc9, Adgra3, Tyro3,
Zfp628, Rbmyf5, Gpc1, Rspry1, Dsp, Mnd1, Os9, Pcdhgc3, Vps4a, Tbc1d9b, IL1F9, Scaf1, Vamp2, Focad, Runx3, Setd7, Etl4, Smarca1, Nfatc4, Riok1, Plch2, Nfatc1, Tenm4, Rai1, Nudt9,
Arhgap23, Aff2, Itgb4, Cdk5rap1, Slc43a1, Gria4, Slc22a3, Clca3b, Col4a5, Fdxr, Vmn2r-ps11, Dynlt1-ps1, Vav3, Cltc, Gm20458, Myoc, Mapk8ip1, H2ax, Ppp1r9b, Hbb-bs, Myh6, Pira2-ps2, Dmkn, Dennd1b, Thbd,
4932414N04Rik, Mndal, Sgip1, Itpr1, Ark2c, Zfp948, Sh3d19, Hexb, Arhgap32, Ppt1, Creb3l2, Cherp, Pfkm, Akr1c14, Calr, Clip2, Gm15107, H4c11, Aldoa, Mier3, Unc13c, Plxdc2, Unc45b, Apoh, Zfp28,
Zdhhc5, Arhgef25, Rab3gap1, H2ac8, Cmtm3, Jund, Sirpd, Svil, Fstl1, Brpf3, Mmd2, Pip5k1c, Sh3tc2, Prnp, Pgm1, Tuba8, Gm4735, Emilin3, Myh9, Sox11, Vps18, Gm3052, Ccdc15, Nol4, Zeb1,
Sltm, Samd1, Pik3r1, Gm20472, Ap1m1, Aif1l, Prkar2b, Rap2b, Cspg4, H3c10, Vwa1, Snx9, Sox12, Kdm2b, Ephb6, Gtf2ird1, Cdc25b, Myg1, Adamts9, Cfap58, Tchh, Cep131, Gpatch1, Zfp423, Gm10705,
Tsc22d1, Klhl9, Atxn7l3b, Ccdc181, Trim17, Szrd1, E2f4, Gm29013, Adamts17, Cdkn2c, Gm14288, Chd3, Gm12896, Hspa1a, Cd93, Slc38a6, Cdc16, Plce1, Ucp2, Fibp, Stk3, Calu, Rsrc1, Unc5c, Ddx50,
RP23-402O17.1, Erhrt-ps, Dcaf6, Ophn1, Tmc1, Il11ra1, Gbp5, Rhox4b, Gbp9, Gm13835, Ccdc110, Cyp4a12b, Trpm5, Gpx3, Snrpd3, Mro, Cdh19, Tnfaip2, Wrn, Gm17132, Esr1, Arid1a, Hspa14, Prss12, Mlf2

Down-regulated or lower (250):
1700001J11Rik, 4930447C04Rik, 4930465K10Rik, 4930503L19Rik, 4930507D05Rik, Aasdh, Adam23, Ahcyl2, Aldh1l2, Aldh7a1, Alms1-ps1, Angel2, Apol7e, Aqp11, Asxl2, Atf7ip2, Atp23, Atrx, AW146154, B3gnt8, B430203G13Rik, BC005561, Bco2, Bdp1, C030005K15Rik,
C2cd5, C8a, Cacnb4, Cadm1, Camta1, Carnmt1, Casp8ap2, Ccdc136, Ccdc18, Ccdc66, Ccdc73, Ccdc88a, Ccp110, Cd300a, Cdh10, Cdkl2, Cenpf, Cep290, Cep83, Clec12a, Cmya5, Cndp1, Cpne9, Crip3, Crot,
Ctrc, Cyp2d26, Cyth1, Dazl, Dclre1c, Dcst1, Dennd3, Dhtkd1, Dnal1, Dzank1, Edc3, Efcab3, Efcab5, Egf, Elovl6, Emsy, Epb42, Esco1, Esrp1, Fam135a, Fancd2, Fbxl20, Fiz1, Foxn2, G530012D18Rik,
Gabra2, Gan, Gba1, Gcgr, Gdpgp1, Glmn, Gls, Gm10032, GM10715, GM10717, GM10718, GM10719, GM10720, GM10721, GM10722, GM10800, GM10801, GM10974, GM11168, Gm11400, Gm12253, Gm13167, Gm13323, Gm14048, Gm14537,
Gm14914, Gm15109, Gm15185, Gm15737, Gm15807, Gm16072, Gm17060, GM17535, Gm18609, GM20425, Gm21596, GM21738, Gm21769, Gm28362, Gm42715, Gm4617, Gm6264, Gm6501, Gm7278, Gm7293, Gm9165, Gm9964, Gnb4, Gpatch2, Gpr101,
Gpr142, Grik2, Has3, Hells, Hikeshi, Hspa9-ps1, Hycc2, Igip, Il17rd, Katnal1, Kcnh7, Kctd4, Kif20b, Klhl12, Kmt2c, Kpna2rt, Krtap9-20, Lekr1, Lrp2, Ltap1, Malt1, Mbtd1, Mcc, Med20, Mid1,
Mier1, Mre11a, mt-Nd4l, Mtg2, Myom1, Naa15, Neb, Nmbr, Nova1, Ocstamp, Odad1, Omd, Or10d1b, Or5bw2, Otog, Parpbp, Pate2, Patl2, Pcmtd2, Pdss1, Pierce1, Plekhf2, Plg, Pmaip1, Pomt1,
Ppig, Ppp3ca, Ppt2, Pram1, Pramel3b, Prss45, Pstk, Qrich1, Rasal2, Rbm4, Rbm46, Rbmyf8, Rigi, Rimklb, Rnf170, Rpe, Rpgr, Rpgrip1l, Rrh, S100pbp, Saxo2, Sell, Sh3gl2, Slc16a4, Slc17a5,
Slc25a26, Slc35e2, Slc39a14, Slc4a5, Slx4ip, Smco1, Snap25, Snx14, Sos1, Spata1, Spopl, Srl, Styx-ps, Sycp1, Sycp2, Sycp3, Syt2, Tdrd12, Tex15, Tfr2, Thada, Tmem253, Tmem71, Tmem8b, Trappc13,
Trp53rkb, Tspan2, Ttll5, Txnip, Ube2w, Ugt2b34, Unc13a, Usp53, Vangl2, Vps13c, Wdr35, Zc3h12d, Zfc3h1, Zfp1009, Zfp101, Zfp248, Zfp420, Zfp446, Zfp58, Zfp582, Zfp72, Zfp735, Zfp770, Zfp937, Zfp97
